Organism: Homo sapiens
Source: Enrichr library LINCS L1000 Chem Pert
Set type: genes differentially expressed after treatment with a drug or compound
Resource: https://clue.io/

Up-regulated or higher (94):
- AK1 (adenylate kinase 1)
- ASMTL (acetylserotonin O-methyltransferase like)
- ATP6V0D1 (ATPase H+ transporting V0 subunit d1)
- ATP6V0E1 (ATPase H+ transporting V0 subunit e1)
- BASP1 (brain abundant membrane attached signal protein 1)
- BEX1 (brain expressed X-linked 1)
- BNIP3L (BCL2 interacting protein 3 like)
- CALM1 (calmodulin 1)
- CAPG (capping actin protein, gelsolin like)
- CCDC92 (coiled-coil domain containing 92)
- CCN2 (cellular communication network factor 2)
- CD24 (CD24 molecule)
- CD9 (CD9 molecule)
- CDKN1A (cyclin dependent kinase inhibitor 1A)
- CEMIP2 (cell migration inducing hyaluronidase 2)
- CES1 (carboxylesterase 1)
- CLIC3 (CLIC family member 3)
- COX7A1 (cytochrome c oxidase subunit 7A1)
- CTBP2 (C-terminal binding protein 2)
- CTSB (cathepsin B)
- CYFIP2 (cytoplasmic FMR1 interacting protein 2)
- CYP1B1 (cytochrome P450 family 1 subfamily B member 1)
- DDX3Y (DEAD-box helicase 3 Y-linked)
- DNAJB1 (DnaJ heat shock protein family (Hsp40) member B1)
- DUSP1 (dual specificity phosphatase 1)
- DUSP6 (dual specificity phosphatase 6)
- EFNB2 (ephrin B2)
- EIF1AY (eukaryotic translation initiation factor 1A Y-linked)
- FAM50A (family with sequence similarity 50 member A)
- FUCA1 (alpha-L-fucosidase 1)
- FZD7 (frizzled class receptor 7)
- GLRX (glutaredoxin)
- GOLGA8H (golgin A8 family member H)
- GPNMB (glycoprotein nmb)
- GRN (granulin precursor)
- GSN (gelsolin)
- H1-2 (H1.2 linker histone, cluster member)
- H2AC6 (H2A clustered histone 6)
- H2BC12 (H2B clustered histone 12)
- H2BC12L (H2B clustered histone 12 like)
- H2BC5 (H2B clustered histone 5)
- H3C10 (H3 clustered histone 10)
- HBP1 (HMG-box transcription factor 1)
- HSPA1A (heat shock protein family A (Hsp70) member 1A)
- HSPA6 (heat shock protein family A (Hsp70) member 6)
- IER5 (immediate early response 5)
- IFI6 (interferon alpha inducible protein 6)
- IQGAP1 (IQ motif containing GTPase activating protein 1)
- JUND (JunD proto-oncogene, AP-1 transcription factor subunit)
- KDM3A (lysine demethylase 3A)
- KLF4 (KLF transcription factor 4)
- LBH (LBH regulator of Wnt signaling pathway)
- LGMN (legumain)
- LRRFIP1 (LRR binding FLII interacting protein 1)
- MALT1 (MALT1 paracaspase)
- MAPKAPK3 (MAPK activated protein kinase 3)
- MET (MET proto-oncogene, receptor tyrosine kinase)
- MTSS1 (MTSS I-BAR domain containing 1)
- NEU1 (neuraminidase 1)
- NOTCH2NLA (notch 2 N-terminal like A)
- NPC2 (NPC intracellular cholesterol transporter 2)
- OAT (ornithine aminotransferase)
- P4HA2 (prolyl 4-hydroxylase subunit alpha 2)
- PALLD (palladin, cytoskeletal associated protein)
- PAPSS1 (3'-phosphoadenosine 5'-phosphosulfate synthase 1)
- PCDH9 (protocadherin 9)
- PCOLCE2 (procollagen C-endopeptidase enhancer 2)
- PCYOX1 (prenylcysteine oxidase 1)
- PLAGL1 (PLAG1 like zinc finger 1)
- PNKP (polynucleotide kinase 3'-phosphatase)
- PRR7 (proline rich 7, synaptic)
- QPCT (glutaminyl-peptide cyclotransferase)
- RABAC1 (Rab acceptor 1)
- RPS4Y1 (ribosomal protein S4 Y-linked 1)
- RPS6KA1 (ribosomal protein S6 kinase A1)
- SAT1 (spermidine/spermine N1-acetyltransferase 1)
- SCAND1 (SCAN domain containing 1)
- SCPEP1 (serine carboxypeptidase 1)
- SDC2 (syndecan 2)
- SDCBP (syndecan binding protein)
- SNX2 (sorting nexin 2)
- SQSTM1 (sequestosome 1)
- STK26 (serine/threonine kinase 26)
- STXBP1 (syntaxin binding protein 1)
- TAX1BP3 (Tax1 binding protein 3)
- TMSB15A (thymosin beta 15A)
- TNFSF10 (TNF superfamily member 10)
- TPST2 (tyrosylprotein sulfotransferase 2)
- TUBA1A (tubulin alpha 1a)
- TXNRD1 (thioredoxin reductase 1)
- UBE2A (ubiquitin conjugating enzyme E2 A)
- VAT1 (vesicle amine transport 1)
- WIPI1 (WD repeat domain, phosphoinositide interacting 1)
- YPEL5 (yippee like 5)

Down-regulated or lower (86):
- A2M (alpha-2-macroglobulin)
- ABCE1 (ATP binding cassette subfamily E member 1)
- ADH1B (alcohol dehydrogenase 1B (class I), beta polypeptide)
- ANP32A (acidic nuclear phosphoprotein 32 family member A)
- AQP1 (aquaporin 1 (Colton blood group))
- AREG (amphiregulin)
- ARHGDIA (Rho GDP dissociation inhibitor alpha)
- C3 (complement C3)
- C7 (complement C7)
- CCDC86 (coiled-coil domain containing 86)
- CCNA2 (cyclin A2)
- CPA3 (carboxypeptidase A3)
- CPE (carboxypeptidase E)
- CRYZ (crystallin zeta)
- DDX10 (DEAD-box helicase 10)
- DNAJC12 (DnaJ heat shock protein family (Hsp40) member C12)
- DPH2 (diphthamide biosynthesis 2)
- EEF1E1 (eukaryotic translation elongation factor 1 epsilon 1)
- ENOPH1 (enolase-phosphatase 1)
- EREG (epiregulin)
- FABP5 (fatty acid binding protein 5)
- FRY (FRY microtubule binding protein)
- FST (follistatin)
- GATM (glycine amidinotransferase)
- GYPC (glycophorin C (Gerbich blood group))
- HMGCS2 (3-hydroxy-3-methylglutaryl-CoA synthase 2)
- HNRNPH3 (heterogeneous nuclear ribonucleoprotein H3)
- HOPX (HOP homeobox)
- HOXB2 (homeobox B2)
- HOXB7 (homeobox B7)
- HSPB1 (heat shock protein family B (small) member 1)
- IFRD2 (interferon related developmental regulator 2)
- IGF1 (insulin like growth factor 1)
- IGFBP4 (insulin like growth factor binding protein 4)
- IGFBP5 (insulin like growth factor binding protein 5)
- IGHM (immunoglobulin heavy constant mu)
- IGKV1-5 (immunoglobulin kappa variable 1-5)
- IGKV4-1 (immunoglobulin kappa variable 4-1)
- IGL (immunoglobulin lambda locus)
- IGLJ3 (immunoglobulin lambda joining 3)
- ITM2A (integral membrane protein 2A)
- JCHAIN (joining chain of multimeric IgA and IgM)
- KLK10 (kallikrein related peptidase 10)
- KLK11 (kallikrein related peptidase 11)
- KRT18 (keratin 18)
- LTF (lactotransferrin)
- MAL (mal, T cell differentiation protein (MAL blood group))
- MDK (midkine)
- MTHFD1 (methylenetetrahydrofolate dehydrogenase, cyclohydrolase and formyltetrahydrofolate synthetase 1)
- MYC (MYC proto-oncogene, bHLH transcription factor)
- MYRF (myelin regulatory factor)
- NDRG2 (NDRG family member 2)
- NLE1 (notchless homolog 1)
- NMI (N-myc and STAT interactor)
- NR2F2 (nuclear receptor subfamily 2 group F member 2)
- PAICS (phosphoribosylaminoimidazole carboxylase and phosphoribosylaminoimidazolesuccinocarboxamide synthase)
- PAK1IP1 (PAK1 interacting protein 1)
- PARP2 (poly(ADP-ribose) polymerase 2)
- PCLAF (PCNA clamp associated factor)
- PEA15 (proliferation and apoptosis adaptor protein 15)
- PEX11A (peroxisomal biogenesis factor 11 alpha)
- PLAT (plasminogen activator, tissue type)
- POLE2 (DNA polymerase epsilon 2, accessory subunit)
- PXMP2 (peroxisomal membrane protein 2)
- PYCR1 (pyrroline-5-carboxylate reductase 1)
- RDX (radixin)
- RFC3 (replication factor C subunit 3)
- RHOBTB3 (Rho related BTB domain containing 3)
- RRS1 (regulator of ribosome synthesis 1)
- SCGB1D2 (secretoglobin family 1D member 2)
- SLC35F2 (solute carrier family 35 member F2)
- SORL1 (sortilin related receptor 1)
- SPARCL1 (SPARC like 1)
- SPINK1 (serine peptidase inhibitor Kazal type 1)
- SPRR3 (small proline rich protein 3)
- SPRY1 (sprouty RTK signaling antagonist 1)
- SRM (spermidine synthase)
- SRSF7 (serine and arginine rich splicing factor 7)
- SUV39H1 (SUV39H1 histone lysine methyltransferase)
- TFPI (tissue factor pathway inhibitor)
- TFPI2 (tissue factor pathway inhibitor 2)
- TIMM9 (translocase of inner mitochondrial membrane 9)
- TRIM14 (tripartite motif containing 14)
- WT1 (WT1 transcription factor)
- XIST (X inactive specific transcript)
- ZNF512B (zinc finger protein 512B)

Gene list: LJP008 HT29 24H-PFI-1-10
